Organism: Homo sapiens
Source: Harmonizome dataset LINCS L1000 CMAP Signatures of Differentially Expressed Genes for Small Molecules
Set type: small molecule perturbation
Association: gene-small molecule associations by differential expression of gene following small molecule perturbation
Measurement: gene expression by L1000 assay

Increased expression (124):
- 1060P11.3
- ACTR2 (actin related protein 2)
- ADA2 (adenosine deaminase 2)
- AEBP1 (AE binding protein 1)
- AIDA (axin interactor, dorsalization associated)
- ALDH1A3 (aldehyde dehydrogenase 1 family member A3)
- ALDH5A1 (aldehyde dehydrogenase 5 family member A1)
- ALOX5 (arachidonate 5-lipoxygenase)
- ANGPTL2 (angiopoietin like 2)
- ANXA1 (annexin A1)
- AP3S1 (adaptor related protein complex 3 subunit sigma 1)
- BAG6 (BAG cochaperone 6)
- BLNK (B cell linker)
- BSG (basigin (Ok blood group))
- BTG3 (BTG anti-proliferation factor 3)
- CALD1 (caldesmon 1)
- CAV1 (caveolin 1)
- CAV2 (caveolin 2)
- CAVIN1 (caveolae associated protein 1)
- CCN2 (cellular communication network factor 2)
- CD36 (CD36 molecule (CD36 blood group))
- CFB (complement factor B)
- CFD (complement factor D)
- CKB (creatine kinase B)
- CLC (Charcot-Leyden crystal galectin)
- CLCA4 (chloride channel accessory 4)
- CLIC4 (CLIC family member 4)
- CLIC5 (CLIC family member 5)
- COL11A1 (collagen type XI alpha 1 chain)
- COL1A2 (collagen type I alpha 2 chain)
- COL3A1 (collagen type III alpha 1 chain)
- COL6A1 (collagen type VI alpha 1 chain)
- COL6A2 (collagen type VI alpha 2 chain)
- CYP3A5 (cytochrome P450 family 3 subfamily A member 5)
- DHCR24 (24-dehydrocholesterol reductase)
- DKK3 (dickkopf Wnt signaling pathway inhibitor 3)
- DPYSL3 (dihydropyrimidinase like 3)
- EIF5A (eukaryotic translation initiation factor 5A)
- EMP1 (epithelial membrane protein 1)
- ETHE1 (ETHE1 persulfide dioxygenase)
- F3 (coagulation factor III, tissue factor)
- FGFR3 (fibroblast growth factor receptor 3)
- FHL1 (four and a half LIM domains 1)
- FKBP1B (FKBP prolyl isomerase 1B)
- FLT1 (fms related receptor tyrosine kinase 1)
- FST (follistatin)
- FSTL1 (follistatin like 1)
- GPM6A (glycoprotein M6A)
- GPX1 (glutathione peroxidase 1)
- GSTA4 (glutathione S-transferase alpha 4)
- GUK1 (guanylate kinase 1)
- GULP1 (GULP PTB domain containing engulfment adaptor 1)
- HLA-DQA1 (major histocompatibility complex, class II, DQ alpha 1)
- ID4 (inhibitor of DNA binding 4)
- IGFBP5 (insulin like growth factor binding protein 5)
- INA (internexin neuronal intermediate filament protein alpha)
- KCNK3 (potassium two pore domain channel subfamily K member 3)
- KLK8 (kallikrein related peptidase 8)
- LHFPL6 (LHFPL tetraspan subfamily member 6)
- LOXL2 (lysyl oxidase like 2)
- MAOA (monoamine oxidase A)
- MDFIC (MyoD family inhibitor domain containing)
- MEIS2 (Meis homeobox 2)
- MN1 (MN1 proto-oncogene, transcriptional regulator)
- MSN (moesin)
- MX1 (MX dynamin like GTPase 1)
- MXRA5 (matrix remodeling associated 5)
- NID1 (nidogen 1)
- NID2 (nidogen 2)
- NMU (neuromedin U)
- NR2F1 (nuclear receptor subfamily 2 group F member 1)
- OLFML2A (olfactomedin like 2A)
- PAPSS1 (3'-phosphoadenosine 5'-phosphosulfate synthase 1)
- PDGFD (platelet derived growth factor D)
- PDIA3 (protein disulfide isomerase family A member 3)
- PEG10 (paternally expressed 10)
- PEG3 (paternally expressed 3)
- PLAGL1 (PLAG1 like zinc finger 1)
- PLAT (plasminogen activator, tissue type)
- PNMA2 (PNMA family member 2)
- POLR2E (RNA polymerase II, I and III subunit E)
- PPFIBP1 (PPFIB scaffold protein 1)
- PRAME (PRAME nuclear receptor transcriptional regulator)
- PRG2 (proteoglycan 2, pro eosinophil major basic protein)
- PRKACB (protein kinase cAMP-activated catalytic subunit beta)
- PRKAR2B (protein kinase cAMP-dependent type II regulatory subunit beta)
- PRTN3 (proteinase 3)
- PSPH (phosphoserine phosphatase)
- RAPGEF5 (Rap guanine nucleotide exchange factor 5)
- RARRES2 (retinoic acid receptor responder 2)
- RBP1 (retinol binding protein 1)
- RUBCNL (rubicon like autophagy enhancer)
- SEL1L3 (SEL1L family member 3)
- SELENOP (selenoprotein P)
- SEMA3A (semaphorin 3A)
- SEPTIN10 (septin 10)
- SERPING1 (serpin family G member 1)
- SGCE (sarcoglycan epsilon)
- SH3BGR (SH3 domain binding glutamate rich protein)
- SOX11 (SRY-box transcription factor 11)
- SPARC (secreted protein acidic and cysteine rich)
- SPON1 (spondin 1)
- SRD5A1 (steroid 5 alpha-reductase 1)
- SRPX (sushi repeat containing protein X-linked)
- SST (somatostatin)
- ST6GALNAC5 (ST6 N-acetylgalactosaminide alpha-2,6-sialyltransferase 5)
- TCF4 (transcription factor 4)
- THBS2 (thrombospondin 2)
- THY1 (Thy-1 cell surface antigen)
- TMEM158 (transmembrane protein 158)
- TMEM230 (transmembrane protein 230)
- TMEM45A (transmembrane protein 45A)
- TMSB15A (thymosin beta 15A)
- TPM2 (tropomyosin 2)
- TRIM22 (tripartite motif containing 22)
- TSPAN12 (tetraspanin 12)
- TSPAN7 (tetraspanin 7)
- UCHL1 (ubiquitin C-terminal hydrolase L1)
- UGP2 (UDP-glucose pyrophosphorylase 2)
- VIM (vimentin)
- WWC3 (WWC family member 3)
- XAF1 (XIAP associated factor 1)
- ZNF532 (zinc finger protein 532)
- ZSCAN18 (zinc finger and SCAN domain containing 18)

Decreased expression (222):
ABL1, ACTN1, ADNP, ADO, AGR2, ALKBH1, APPBP2, ARID4B, ARMCX6, ASF1A, AURKA, AVPI1, BAG3, BAG5, BAMBI, BAZ1A, BLCAP, BRPF1, CA12, CCDC59, CCL19, CCNA2, CCNF, CDC20, CDC25A,
CDC42EP4, CDCA4, CDKN1B, CDKN3, CEBPA, CEBPB, CEBPZ, CENPA, CEP350, CEP76, CGRRF1, CHD1, CHERP, CHSY1, CKS2, CLP1, COIL, CST1, CSTF1, CTSH, CXCL13, CYP1B1, DBF4, DDIT4, DDX28,
DDX39A, DKK1, DLC1, DLGAP5, DNAAF2, DNAJB1, DNTTIP2, EIF2AK3, EIF5, ESR1, EXOSC4, FADD, FBXO34, FEN1, FOXA1, FOXO3, FRAT2, GABPB1, GATA3, GEM, GEMIN4, GEMIN6, GOSR1, GRWD1, GTF2B,
GTF2E1, GTSE1, H2AX, HEXIM1, HOXC6, HSPA14, HSPA1A, HSPA2, HSPA6, HSPA8, HSPB8, HSPH1, IER3, IER5, IGF1R, IGFBP4, IGKV4-1, IMP3, INTS5, ISG20L2, JADE2, JCHAIN, JMJD6, KAT6A, KEAP1,
KPNA2, KRT17, KYNU, LIPT1, MAFB, MCM10, MED13, MED17, MEPCE, METTL18, MGAT2, MKI67, MMP7, MRPS30, MSH6, MTF2, MYB, MYC, NET1, NFIL3, NFKBIA, NGDN, NOL11, NOTCH2NLA, NPY1R,
NRIP1, NUP98, NXT1, PATZ1, PDS5B, PELO, PFKFB3, PIK3R1, PITPNC1, PLK1, PLK2, PLPP3, POLE2, POLG2, PPIF, PPM1D, PPP1R3D, PRR7, PSMD12, PSPC1, PTRH2, RABIF, RAE1, RAP2B, RBM15,
RHOB, RIOK2, RIOX1, RNF113A, RPL36AL, RPP38, RRP1B, RRS1, RYBP, SCAF8, SCYL3, SEPHS2, SERTAD3, SESN1, SFN, SIAH2, SIX1, SLC19A2, SLC25A44, SLC30A1, SLC61A1, SLC6A14, SMAD7, SMG8, SOCS1,
SOX4, SPATA2, STC2, STIL, STK17A, SUV39H1, TACSTD2, TAF5, TBPL1, TBX2, TEFM, TFAP2C, TFF1, THAP11, THUMPD1, TIMM9, TIPARP, TLE1, TLK2, TNPO1, TOB1, TOB2, TRIM32, TSC22D2, TSKU,
TSPYL5, TUBD1, UMPS, USP1, VCPKMT, VEZF1, WEE1, XBP1, YTHDF1, YTHDF2, ZBED5, ZBTB1, ZBTB11, ZC3H4, ZFP36L2, ZHX2, ZNF217, ZNF263, ZNF267, ZNF443, ZNF574, ZNF652

Gene set: BRD-K38615104_-666_MCF7_6.0_h_10.0_um
